Set: BRD-A25088322_-666_A375_6.0_h_10.0_um
Species: Homo sapiens
Database: Harmonizome dataset LINCS L1000 CMAP Signatures of Differentially Expressed Genes for Small Molecules
Set type: small molecule perturbation
Association: gene-small molecule associations by differential expression of gene following small molecule perturbation
Measurement: gene expression by L1000 assay

Increased expression (69):
- FAS (Fas cell surface death receptor)
- DMBT1 (deleted in malignant brain tumors 1)
- KRT14 (keratin 14)
- GULP1 (GULP PTB domain containing engulfment adaptor 1)
- CEBPB (CCAAT enhancer binding protein beta)
- FHL2 (four and a half LIM domains 2)
- EMP1 (epithelial membrane protein 1)
- TXNRD1 (thioredoxin reductase 1)
- STC2 (stanniocalcin 2)
- KLF4 (KLF transcription factor 4)
- PAPSS2 (3'-phosphoadenosine 5'-phosphosulfate synthase 2)
- HSPA6 (heat shock protein family A (Hsp70) member 6)
- RELB (RELB proto-oncogene, NF-kB subunit)
- COL1A1 (collagen type I alpha 1 chain)
- 1060P11.3
- GPX7 (glutathione peroxidase 7)
- ZFP36L2 (ZFP36 like 2 zinc finger CCCH-type)
- JUN (Jun proto-oncogene, AP-1 transcription factor subunit)
- GSTA1 (glutathione S-transferase alpha 1)
- PPP1R15A (protein phosphatase 1 regulatory subunit 15A)
- GLS (glutaminase)
- SLC2A3 (solute carrier family 2 member 3)
- XBP1 (X-box binding protein 1)
- CLDN10 (claudin 10)
- DNAJB2 (DnaJ heat shock protein family (Hsp40) member B2)
- HMOX1 (heme oxygenase 1)
- ODC1 (ornithine decarboxylase 1)
- KLF6 (KLF transcription factor 6)
- FOSL2 (FOS like 2, AP-1 transcription factor subunit)
- GAB2 (GRB2 associated binding protein 2)
- SLC7A11 (solute carrier family 7 member 11)
- ATF3 (activating transcription factor 3)
- ACKR3 (atypical chemokine receptor 3)
- CD55 (CD55 molecule (Cromer blood group))
- MMP1 (matrix metallopeptidase 1)
- PENK (proenkephalin)
- PLPP3 (phospholipid phosphatase 3)
- ATF4 (activating transcription factor 4)
- KRT5 (keratin 5)
- RNMT (RNA guanine-7 methyltransferase)
- NFIL3 (nuclear factor, interleukin 3 regulated)
- MYC (MYC proto-oncogene, bHLH transcription factor)
- AKAP13 (A-kinase anchoring protein 13)
- DDIT4 (DNA damage inducible transcript 4)
- DLK1 (delta like non-canonical Notch ligand 1)
- GADD45B (growth arrest and DNA damage inducible beta)
- AKR1C1 (aldo-keto reductase family 1 member C1)
- FOLR1 (folate receptor alpha)
- GADD45A (growth arrest and DNA damage inducible alpha)
- SFN (stratifin)
- SLC26A2 (solute carrier family 26 member 2)
- CHIC2 (cysteine rich hydrophobic domain 2)
- ZNF423 (zinc finger protein 423)
- CADM1 (cell adhesion molecule 1)
- MUC5B (mucin 5B, oligomeric mucus/gel-forming)
- HSPA1A (heat shock protein family A (Hsp70) member 1A)
- MEG3 (maternally expressed 3)
- MFAP5 (microfibril associated protein 5)
- ZFP36 (ZFP36 zinc finger CCCH-type)
- KLF2 (KLF transcription factor 2)
- PDGFA (platelet derived growth factor subunit A)
- SLC7A7 (solute carrier family 7 member 7)
- DSG3 (desmoglein 3)
- SPP1 (secreted phosphoprotein 1)
- DUSP5 (dual specificity phosphatase 5)
- DOK5 (docking protein 5)
- SERTAD2 (SERTA domain containing 2)
- NR4A1 (nuclear receptor subfamily 4 group A member 1)
- CDKN1A (cyclin dependent kinase inhibitor 1A)

Decreased expression (36):
LGALS3BP, KPNA2, CCNF, BASP1, ERBB3, CST7, NMU, A2M, KIF2C, CCNB1, KIF20A, POLR2L, RRM2, PTTG1, PLAAT4, CXCL9, TIPARP, PEG10, IER3, ALOX5, TOP2A, APMAP, IFITM3, ALDH1A3, RARRES1,
PLN, PLK1, CEMIP2, ARHGDIB, CCNE2, CCNA2, CDC20, BMI1, CXCL13, AURKA, CCND1
